LJP006 A375 24H-palbociclib-1.11
Homo sapiens, Enrichr library LINCS L1000 Chem Pert

Set type: genes differentially expressed after treatment with a drug or compound
Resource: https://clue.io/

Up-regulated or higher (44):
- ADH1B (alcohol dehydrogenase 1B (class I), beta polypeptide)
- ADIRF (adipogenesis regulatory factor)
- AKR1C1 (aldo-keto reductase family 1 member C1)
- AKR1C2 (aldo-keto reductase family 1 member C2)
- AKR1C3 (aldo-keto reductase family 1 member C3)
- ALDOC (aldolase, fructose-bisphosphate C)
- AMDHD2 (amidohydrolase domain containing 2)
- ASS1 (argininosuccinate synthase 1)
- CDKN1A (cyclin dependent kinase inhibitor 1A)
- CEACAM6 (CEA cell adhesion molecule 6)
- CFB (complement factor B)
- CP (ceruloplasmin)
- CPA3 (carboxypeptidase A3)
- CTSA (cathepsin A)
- EFNA1 (ephrin A1)
- GOLGA8B (golgin A8 family member B)
- GSN (gelsolin)
- IDH1 (isocitrate dehydrogenase (NADP(+)) 1)
- IFI27 (interferon alpha inducible protein 27)
- IGHM (immunoglobulin heavy constant mu)
- IGKC (immunoglobulin kappa constant)
- IGKV1-5 (immunoglobulin kappa variable 1-5)
- IGKV4-1 (immunoglobulin kappa variable 4-1)
- IGLL3P (immunoglobulin lambda like polypeptide 3, pseudogene)
- IGLV2-23 (immunoglobulin lambda variable 2-23)
- IGLV3-19 (immunoglobulin lambda variable 3-19)
- IKBKE (inhibitor of nuclear factor kappa B kinase subunit epsilon)
- KRT19 (keratin 19)
- LGALS3 (galectin 3)
- LGALS3BP (galectin 3 binding protein)
- MUC1 (mucin 1, cell surface associated)
- MVP (major vault protein)
- NPDC1 (neural proliferation, differentiation and control 1)
- NQO1 (NAD(P)H quinone dehydrogenase 1)
- NR4A2 (nuclear receptor subfamily 4 group A member 2)
- PLAAT4 (phospholipase A and acyltransferase 4)
- SEL1L3 (SEL1L family member 3)
- SERPINB6 (serpin family B member 6)
- SH3BP5 (SH3 domain binding protein 5)
- SPATA20 (spermatogenesis associated 20)
- TBX3 (T-box transcription factor 3)
- TOX3 (TOX high mobility group box family member 3)
- TPD52L1 (TPD52 like 1)
- TSPAN8 (tetraspanin 8)

Down-regulated or lower (120):
- ALB (albumin)
- ANP32E (acidic nuclear phosphoprotein 32 family member E)
- APOBEC3B (apolipoprotein B mRNA editing enzyme catalytic subunit 3B)
- ASF1B (anti-silencing function 1B histone chaperone)
- ASPM (assembly factor for spindle microtubules)
- ATAD2 (ATPase family AAA domain containing 2)
- ATP6V1D (ATPase H+ transporting V1 subunit D)
- AURKA (aurora kinase A)
- AURKB (aurora kinase B)
- BARD1 (BRCA1 associated RING domain 1)
- BIRC5 (baculoviral IAP repeat containing 5)
- BUB1 (BUB1 mitotic checkpoint serine/threonine kinase)
- BUB1B (BUB1 mitotic checkpoint serine/threonine kinase B)
- CCNA2 (cyclin A2)
- CCNB1 (cyclin B1)
- CCNB2 (cyclin B2)
- CCNF (cyclin F)
- CDC25A (cell division cycle 25A)
- CDC45 (cell division cycle 45)
- CDC6 (cell division cycle 6)
- CDCA3 (cell division cycle associated 3)
- CDCA8 (cell division cycle associated 8)
- CDK1 (cyclin dependent kinase 1)
- CDKN3 (cyclin dependent kinase inhibitor 3)
- CDT1 (chromatin licensing and DNA replication factor 1)
- CENPA (centromere protein A)
- CENPE (centromere protein E)
- CENPF (centromere protein F)
- CENPN (centromere protein N)
- CENPU (centromere protein U)
- CEP55 (centrosomal protein 55)
- CIT (citron rho-interacting serine/threonine kinase)
- CSRP2 (cysteine and glycine rich protein 2)
- DEPDC1 (DEP domain containing 1)
- DLGAP5 (DLG associated protein 5)
- DTL (denticleless E3 ubiquitin protein ligase adapter)
- ELOVL2 (ELOVL fatty acid elongase 2)
- ESPL1 (extra spindle pole bodies like 1, separase)
- EZH2 (enhancer of zeste 2 polycomb repressive complex 2 subunit)
- FANCI (FA complementation group I)
- FEN1 (flap structure-specific endonuclease 1)
- FGFR3 (fibroblast growth factor receptor 3)
- FOXM1 (forkhead box M1)
- GADD45B (growth arrest and DNA damage inducible beta)
- GINS2 (GINS complex subunit 2)
- GMNN (geminin DNA replication inhibitor)
- GNA15 (G protein subunit alpha 15)
- GPM6B (glycoprotein M6B)
- GTSE1 (G2 and S-phase expressed 1)
- H2AX (H2A.X variant histone)
- HILPDA (hypoxia inducible lipid droplet associated)
- HJURP (Holliday junction recognition protein)
- HMGB1 (high mobility group box 1)
- HMGB2 (high mobility group box 2)
- HMMR (hyaluronan mediated motility receptor)
- HSPH1 (heat shock protein family H (Hsp110) member 1)
- KIF11 (kinesin family member 11)
- KIF14 (kinesin family member 14)
- KIF15 (kinesin family member 15)
- KIF18B (kinesin family member 18B)
- KIF20A (kinesin family member 20A)
- KIF23 (kinesin family member 23)
- KIF4A (kinesin family member 4A)
- KIFC1 (kinesin family member C1)
- LIG1 (DNA ligase 1)
- LMNB1 (lamin B1)
- LMNB2 (lamin B2)
- MCM4 (minichromosome maintenance complex component 4)
- MCM5 (minichromosome maintenance complex component 5)
- MELK (maternal embryonic leucine zipper kinase)
- MKI67 (marker of proliferation Ki-67)
- MYBL1 (MYB proto-oncogene like 1)
- MYBL2 (MYB proto-oncogene like 2)
- NCAPD2 (non-SMC condensin I complex subunit D2)
- NCAPG (non-SMC condensin I complex subunit G)
- NCAPG2 (non-SMC condensin II complex subunit G2)
- NCAPH (non-SMC condensin I complex subunit H)
- NDC80 (NDC80 kinetochore complex component)
- NEK2 (NIMA related kinase 2)
- NPTX2 (neuronal pentraxin 2)
- NR3C1 (nuclear receptor subfamily 3 group C member 1)
- NSD2 (nuclear receptor binding SET domain protein 2)
- NUSAP1 (nucleolar and spindle associated protein 1)
- PBK (PDZ binding kinase)
- PIMREG (PICALM interacting mitotic regulator)
- PLK1 (polo like kinase 1)
- POLE2 (DNA polymerase epsilon 2, accessory subunit)
- PRC1 (protein regulator of cytokinesis 1)
- PRIM1 (DNA primase subunit 1)
- PTTG1 (PTTG1 regulator of sister chromatid separation, securin)
- RACGAP1 (Rac GTPase activating protein 1)
- RAD51AP1 (RAD51 associated protein 1)
- RFC3 (replication factor C subunit 3)
- RFC5 (replication factor C subunit 5)
- RRM2 (ribonucleotide reductase regulatory subunit M2)
- SHCBP1 (SHC binding and spindle associated 1)
- SLC5A6 (solute carrier family 5 member 6)
- SMC2 (structural maintenance of chromosomes 2)
- SMC4 (structural maintenance of chromosomes 4)
- SPAG5 (sperm associated antigen 5)
- SPC25 (SPC25 component of NDC80 kinetochore complex)
- STMN1 (stathmin 1)
- TACC3 (transforming acidic coiled-coil containing protein 3)
- TBL1X (transducin beta like 1 X-linked)
- TMEM158 (transmembrane protein 158)
- TMPO (thymopoietin)
- TMSB15A (thymosin beta 15A)
- TOP1 (DNA topoisomerase I)
- TOP2A (DNA topoisomerase II alpha)
- TPX2 (TPX2 microtubule nucleation factor)
- TRIP13 (thyroid hormone receptor interactor 13)
- TRMT5 (tRNA methyltransferase 5)
- TROAP (trophinin associated protein)
- TTK (TTK protein kinase)
- TYMS (thymidylate synthetase)
- UBE2C (ubiquitin conjugating enzyme E2 C)
- UBE2S (ubiquitin conjugating enzyme E2 S)
- UGCG (UDP-glucose ceramide glucosyltransferase)
- USP1 (ubiquitin specific peptidase 1)
- YKT6 (YKT6 vesicular SNARE protein)
